AF-76-BV30_0.1uM
Homo sapiens, Harmonizome dataset NIBR DRUG-seq U2OS MoA Box Gene Expression Profiles

Dose=0.1uM, Dalcetrapib, Cholesteryl Ester Transfer Protein (CETP) Inhibitors targeting CETP (Novartis, 6918540)

Link: https://pubchem.ncbi.nlm.nih.gov/compound/6918540
Set type: drug perturbation
Association: gene-drug perturbation associations by differential expression of gene following drug perturbation
Measurement: gene expression by RNA-seq

Increased expression (33):
- GSTP1 (glutathione S-transferase pi 1)
- RPS29 (ribosomal protein S29)
- RPL38 (ribosomal protein L38)
- FAU (FAU ubiquitin like and ribosomal protein S30 fusion)
- RPL37A (ribosomal protein L37a)
- RPL18A (ribosomal protein L18a)
- S100A2 (S100 calcium binding protein A2)
- ATOX1 (antioxidant 1 copper chaperone)
- MLF2 (myeloid leukemia factor 2)
- NDUFA11 (NADH:ubiquinone oxidoreductase subunit A11)
- NDUFB10 (NADH:ubiquinone oxidoreductase subunit B10)
- RPS15 (ribosomal protein S15)
- RPLP2 (ribosomal protein lateral stalk subunit P2)
- RPS27 (ribosomal protein S27)
- COX8A (cytochrome c oxidase subunit 8A)
- RPL18 (ribosomal protein L18)
- BLVRB (biliverdin reductase B)
- ROMO1 (reactive oxygen species modulator 1)
- RPS5 (ribosomal protein S5)
- RPP21 (ribonuclease P subunit p21)
- EIF5AL1 (eukaryotic translation initiation factor 5A like 1)
- NDUFA9 (NADH:ubiquinone oxidoreductase subunit A9)
- A2M (alpha-2-macroglobulin)
- S100A6 (S100 calcium binding protein A6)
- RPL28 (ribosomal protein L28)
- RPL35A (ribosomal protein L35a)
- MT1E (metallothionein 1E)
- TLCD1 (TLC domain containing 1)
- HMGA1 (high mobility group AT-hook 1)
- RPS7 (ribosomal protein S7)
- UBA52 (ubiquitin A-52 residue ribosomal protein fusion product 1)
- SHISA5 (shisa family member 5)
- PHPT1 (phosphohistidine phosphatase 1)

Decreased expression (14):
- DHRS2 (dehydrogenase/reductase 2)
- CCN2 (cellular communication network factor 2)
- TBC1D14 (TBC1 domain family member 14)
- LAMTOR5 (late endosomal/lysosomal adaptor, MAPK and MTOR activator 5)
- ARL2BP (ARF like GTPase 2 binding protein)
- SRSF7 (serine and arginine rich splicing factor 7)
- DUSP12 (dual specificity phosphatase 12)
- SFPQ (splicing factor proline and glutamine rich)
- RPL11 (ribosomal protein L11)
- SPPL2A (signal peptide peptidase like 2A)
- GDPD5 (glycerophosphodiester phosphodiesterase domain containing 5)
- STMN1 (stathmin 1)
- HNRNPAB (heterogeneous nuclear ribonucleoprotein A/B)
- RABEP1 (rabaptin, RAB GTPase binding effector protein 1)
